Perturbed factor: Padi2 (DataSet_11_324)
Species: Mus musculus
Database: KnockTF
Method: differential expression after knockdown or knockout of a transcription factor or cofactor; direction is not given

Most changed genes, in the source's order (500):
4933427I22Rik Cfd Cort Sstr5 Scn3b Iigp1c 2610203C22Rik Gm14015 Slc9b2 Gsdma2 Mstn Pllp Vmn1r55 2900041M22Rik En1 Zfp593os Gprc6a Bst1 Gbp8 Wnt4 Gm826 Syna Cers1 Vmn1r77 Rex2
Nr1i3 Syngr3 Galr2 Lrrc14b Fgf7 Mylk2 Asic5 Adprhl1 Ucp1 Cfhr2 Gdf7 Hs3st6 Lgals2 Cdh19 Apol9b Ism1 Gm5464 Gm16130 3110082J24Rik BC037032 H2-T25 1810008I18Rik 4933400B14Rik Gm13238 2310001H17Rik
Slc22a19 Mctp2 Slc38a11 Lrit3 Nr5a2 Jund Spib Csf2 Havcr2 Otx2 Cldn1 Ly6i Prss30 Rab27b Slc1a1 Crisp1 Cyp2e1 Gng13 Crygc Cyp3a25 Pgr15l Trpc6 Ptcra Cyp2b23 Mrap2
1110032F04Rik Kcnv2 Tasl2 Sox14 T Gm10488 Mir697 Mir223hg Bpifa6 Gm16523 Gm15421 Gm15941 Mir1968 Gimap1 Skor2 Mir3060 3110045C21Rik Gm16894 1600010M07Rik Gm19434 Vmn1r76 C330024C12Rik Ncald Apoa1 Aspdh
4930481A15Rik Rgs18 Clec5a Camp Qrfp Prrt3 Krt74 Mir804 5430401F13Rik Gm3336 Pcdhga9 Vmn2r88 Foxf2 Esm1 Slc7a13 Mep1a Il27ra Tcap Fut1 Clec4f Rps6kl1 Myl7 Krt24 Cartpt Anxa8
Lcn9 Il17b Mbl2 Chrna1 Trpc4 Atp6v0d2 Sult1d1 Prkg2 Tfec Rasl11a Gdf3 Cidec Cyp1a1 Cxcl10 Krt20 Zic4 Spon2 Asgr2 Slc5a12 Prss53 Prrt2 Defb11 Bdnf Atp13a5 Tecrl
Krtap24-1 Nanos2 Akr1b7 Cthrc1 T2 Sp7 Fabp4 Tlr12 Rab44 Snora20 Nms Ang Bsph1 AW112010 Ceacam15 Tcl1b4 Cntf Tmprss11g Clec2l 2410003L11Rik Gm13546 Bloc1s1 1700031A10Rik Rnaset2a Vmn2r29
Gm20917 7530416G11Rik Pcdhgb1 Gm10584 A330076H08Rik Misfadt Gm5086 Gm2516 Gm20735 Gm10865 2900057B20Rik Klhdc7b Spp1 Nod2 Glrb Cd44 G6pc2 Twist2 4930503E14Rik 9830107B12Rik Gm1553 Tnfaip6 Clec3a Hoxa2 Lgr5
Nme2 Oprk1 Wnt10a Lmx1a Dio1 Kcna2 Tlr1 Samd12 Prl7c1 Klk1b1 Dppa2 Ifi27l2a D330050G23Rik D930032P07Rik Pcdhga3 Pde2a Gnrh1 Gpr50 Tlr9 Slc26a4 Pde6c Khdrbs2 Eomes Ptger2 Dock10
Nrl Gap43 9030624G23Rik Cyp3a41b 2610027K06Rik 4930448I18Rik Krt26 Cyp4a14 1700095A21Rik E2f2 4933438K21Rik Mrto4 Gm12409 Zfp493 Hoxb6 Oas1h Tat Vsig2 Crhr2 Cnga2 Dnase1 Mc5r Rbfox1 Slc38a3 Tnfrsf13b
Gast Gdap1l1 Cideb Ripply3 Cxcl13 Mzb1 Tslp Aqp4 Camk2a Ms4a4c Ctsw Tectb Cyp2c40 Padi4 2010106E10Rik Il18r1 Rab17 Myog Slc30a10 Cel Defb22 Ptx3 Kcnc4 Tacr3 2610528J11Rik
Edn2 Gnat3 Gabrd Hoxa1 Cd69 Slc7a10 Tbx6 Rs1 Itgb1bp2 Cd209a Htr3a Bfsp2 Strc Crygs Cdhr3 Rorb Rnf39 Grifin Tas2r108 Egr2 Prdm1 Six3 Cpa4 Slc6a5 4930579G18Rik
Pnpla3 Gpr45 Rgs8 Kcns3 Clmb Pnma3 C2cd4a Cxcr6 Pthlh Apoo-ps Vgll2 Ucn2 Vmn1r235 Klre1 Ppp1r3g Gm4847 Map3k19 Pcdhb6 Gm5087 Tlr11 Sp140l2 Tceal5 Krt28 Uts2b Scimp
Ugt2b37 Mrgprh Irx1 Ttr Obp2a Stmnd1 Gpbar1 Mir320 Krtap6-7 Ctxn3 Fcrl6 Abcb5 Gm15107 Trim10 E330020D12Rik Bglap Cyp2c68 Krtap4-6 Defb48 Snord70 Fam43b Clec7a Gm11110 Prdm12 Pira1
5730416F02Rik Gm5643 Rps15a-ps4 AI847159 Gm15471 Gm12718 Gm6787 2210417A02Rik Cd101 Gm12171 A930006I01Rik Gm14635 D730045A05Rik Sfta2 Vmn1r224 H60c Gm6793 Mir5100 Snord53 Mir3971 Vmn1r72 Vmn1r89 4933433F19Rik B230208H11Rik Gm16938
A730020E08Rik 4930533P14Rik Pcdha4 D030025E07Rik 4930425O10Rik 1700126H18Rik Gm4872 Trim61 4930483O08Rik E130310I04Rik 4833419F23Rik Gm2518 Gm10549 Znf41-ps Draxin Tnnc2 Ssxb10 Cmtm8 Necab1 Cyp2j9 Hes7 Mboat4 Gm2012 Ankrd22 Lingo2
Akr1c20 2610507I01Rik 4930515G16Rik Nrg2 Sla Grip2 Cpxm2 Slc2a6 8030423F21Rik Ube2ql1 Omp Phyhd1 BC021767 Pcdhga8 Gm10389 Mapk12 Cdh15 Vmn2r6 Gm6902 Hao1 Masp2 Sbk2 Phpt1 Mbl1 Kcna7
Bdkrb1 Htr2c Notum Adra1a Pcdhb11 Adamts18 Gm9920 Slc10a5 H2-K2 Mybphl 2010315B03Rik Gm11413 BC064078 Pcdha11 Lrrc4c Bhlhe23 Ankrd66 Zfp109 Ppl Gstm3 Slc4a1 St6galnac1 Phlda2 Gcm2 Olfm4
Krt7 Syt2 Fmo3 Duoxa1 Sla2 Ceacam18 Ern2 Il22ra1 Mybpc2 Hoxb7 Pcdhb19 Clec4a3 Mab21l3 Ankrd34b Krt1 Gpr6 Ptgs1 Nhlh2 Il23r 4930544M13Rik Mab21l2 Dsc3 Fcrl1 Zfp600 Zfp872
Bglap2 Chrm5 Serpina3m E130006D01Rik A930041C12Rik 8030443G20Rik Mir1947 Scarna6 3632454L22Rik Vmn2r63 Speer1h Khdc3 Asmt Rhox2f 9330179D12Rik 5730420D15Rik 1700022H16Rik AU022793 D16Ertd519e 9330117O12Rik Prokr1 Gm9871 Creb5 Calb2 Ankrd69
